Gene list: gossypol-3637
Species: Homo sapiens
Database: Harmonizome dataset CMAP Signatures of Differentially Expressed Genes for Small Molecules
Set type: small molecule perturbation
Association: gene-small molecule associations by differential expression of gene following small molecule perturbation
Measurement: gene expression by microarray

Increased expression (98):
RUNDC3B, TXNIP, HTR3A, FLT3, MARS1, ARHGEF2, ZBTB17, PLAC1, ANGPTL2, DUX1, VLDLR, FOS, PDE10A, CYP2C9, SYN2, CASP10, CHAC1, WSB1, ASNS, RPL18, TGFA, CLCN4, WDR33, DDIT3, IL21R,
P3H2, TSC22D3, FGF2, SOX10, CTBP2, N4BP2L2, NDRG1, GTPBP1, LINC00597, TRIB3, ICAM1, LAT2, SIX3, INHBE, DAPK2, CAPN2, NUPR1, ASCL1, DDIT4, OXCT2, CDK13, CHST3, ERCC2, DTNA, DDX28,
CHST5, NFIL3, SAMD4A, BIRC3, SSBP1, MIA2, BHLHE40, BIN1, PDZD2, CCNP, SERPINE1, IGFBP3, ABCC3, ING2, KCNAB1, SLC7A11, RAD52, MST1, TRAPPC9, ACSL5, GTPBP2, SLC1A4, CLTA, LLGL1, ATF3,
ZSCAN12, PRKAG2, TRA2A, SLC7A1, MID1IP1, APBA1, PCK2, FOXG1, C1orf54, GADD45A, OGA, WNT10B, CEBPG, VEGFA, BGN, LBP, REPS1, HOXA11, SH3BP2, RASIP1, EMCN, PMAIP1, PSPH

Decreased expression (99):
- A2M (alpha-2-macroglobulin)
- AHSP (alpha hemoglobin stabilizing protein)
- APOBEC3C (apolipoprotein B mRNA editing enzyme catalytic subunit 3C)
- ARHGAP4 (Rho GTPase activating protein 4)
- ARHGEF38 (Rho guanine nucleotide exchange factor 38)
- ARID3B (AT-rich interaction domain 3B)
- B4GALNT1 (beta-1,4-N-acetyl-galactosaminyltransferase 1)
- BCL11B (BCL11 transcription factor B)
- BCO1 (beta-carotene oxygenase 1)
- BMP10 (bone morphogenetic protein 10)
- BMP4 (bone morphogenetic protein 4)
- C1orf21 (chromosome 1 open reading frame 21)
- CGA (glycoprotein hormones, alpha polypeptide)
- CHRNA6 (cholinergic receptor nicotinic alpha 6 subunit)
- CPNE7 (copine 7)
- CRIP1 (cysteine rich protein 1)
- DEPDC5 (DEP domain containing 5, GATOR1 subcomplex subunit)
- DGKE (diacylglycerol kinase epsilon)
- DIO1 (iodothyronine deiodinase 1)
- DOC2A (double C2 domain alpha)
- DOK5 (docking protein 5)
- EPN1 (epsin 1)
- ERCC6L (ERCC excision repair 6 like DNA helicase)
- ERN2 (endoplasmic reticulum to nucleus signaling 2)
- FCN1 (ficolin 1)
- FGF23 (fibroblast growth factor 23)
- FGL1 (fibrinogen like 1)
- FLJ22184
- FOXF2 (forkhead box F2)
- FRMD1 (FERM domain containing 1)
- GATA4 (GATA binding protein 4)
- GCNT2 (glucosaminyl (N-acetyl) transferase 2 (I blood group))
- GNAZ (G protein subunit alpha z)
- GNB1L (G protein subunit beta 1 like)
- GPR19 (G protein-coupled receptor 19)
- H4C1 (H4 clustered histone 1)
- HDAC7 (histone deacetylase 7)
- HNRNPA3P1 (heterogeneous nuclear ribonucleoprotein A3 pseudogene 1)
- HOXC5 (homeobox C5)
- HSPA1A (heat shock protein family A (Hsp70) member 1A)
- HSPA2 (heat shock protein family A (Hsp70) member 2)
- IL22 (interleukin 22)
- INPP5J (inositol polyphosphate-5-phosphatase J)
- ITM2C (integral membrane protein 2C)
- KCNIP1 (potassium voltage-gated channel interacting protein 1)
- KRT15 (keratin 15)
- LHX1 (LIM homeobox 1)
- LIF (LIF interleukin 6 family cytokine)
- LOC390998
- LRFN3 (leucine rich repeat and fibronectin type III domain containing 3)
- MAGEA5P (MAGE family member A5, pseudogene)
- MAL (mal, T cell differentiation protein (MAL blood group))
- MAST3 (microtubule associated serine/threonine kinase 3)
- MRPL41 (mitochondrial ribosomal protein L41)
- MUC3A (mucin 3A, cell surface associated)
- MYOZ3 (myozenin 3)
- NACA2 (nascent polypeptide associated complex subunit alpha 2)
- NDUFAF5 (NADH:ubiquinone oxidoreductase complex assembly factor 5)
- NIPAL2 (NIPA like domain containing 2)
- NPTX2 (neuronal pentraxin 2)
- OLFML2A (olfactomedin like 2A)
- OTUB2 (OTU deubiquitinase, ubiquitin aldehyde binding 2)
- P2RY6 (pyrimidinergic receptor P2Y6)
- PDHA2 (pyruvate dehydrogenase E1 subunit alpha 2)
- PITPNM1 (phosphatidylinositol transfer protein membrane associated 1)
- PLEKHS1 (pleckstrin homology domain containing S1)
- PMCH (pro-melanin concentrating hormone)
- POU4F2 (POU class 4 homeobox 2)
- PPT2 (palmitoyl-protein thioesterase 2)
- PWAR5 (Prader Willi/Angelman region RNA 5)
- RAB40AL (RAB40A like)
- RAI2 (retinoic acid induced 2)
- RELB (RELB proto-oncogene, NF-kB subunit)
- RELN (reelin)
- RIBC2 (RIB43A domain with coiled-coils 2)
- RNF122 (ring finger protein 122)
- RSPH14 (radial spoke head 14 homolog)
- SERPINB5 (serpin family B member 5)
- SLC67A1-AS (SLC67A1 antisense RNA)
- STAG3 (STAG3 cohesin complex component)
- STARD3 (StAR related lipid transfer domain containing 3)
- STARD8 (StAR related lipid transfer domain containing 8)
- TAB1 (TGF-beta activated kinase 1 (MAP3K7) binding protein 1)
- TBKBP1 (TBK1 binding protein 1)
- TBL1Y (transducin beta like 1 Y-linked)
- TCP10L3 (t-complex 10 like 3 (pseudogene))
- TFDP3 (transcription factor Dp family member 3)
- TGFBR3 (transforming growth factor beta receptor 3)
- TMPRSS4 (transmembrane serine protease 4)
- TNFRSF14 (TNF receptor superfamily member 14)
- TRAPPC14 (trafficking protein particle complex subunit 14)
- TRPM2 (transient receptor potential cation channel subfamily M member 2)
- UBOX5 (U-box domain containing 5)
- USP27X (ubiquitin specific peptidase 27 X-linked)
- ZBED1 (zinc finger BED-type containing 1)
- ZCCHC24 (zinc finger CCHC-type containing 24)
- ZDHHC14 (zDHHC palmitoyltransferase 14)
- ZFHX4 (zinc finger homeobox 4)
- ZFP37 (ZFP37 zinc finger protein)
